Organism: Homo sapiens
Source: Enrichr library LINCS L1000 Chem Pert
Set type: genes differentially expressed after treatment with a drug or compound
Resource: https://clue.io/

Up-regulated or higher (34):
- ETHE1 (ETHE1 persulfide dioxygenase)
- CALU (calumenin)
- WNT7A (Wnt family member 7A)
- ATP9B (ATPase phospholipid transporting 9B)
- PPP2R5D (protein phosphatase 2 regulatory subunit B'delta)
- BHLHE40 (basic helix-loop-helix family member e40)
- PDE4DIP (phosphodiesterase 4D interacting protein)
- CDV3 (CDV3 homolog)
- TEDC2 (tubulin epsilon and delta complex 2)
- DDR1 (discoidin domain receptor tyrosine kinase 1)
- KRT31 (keratin 31)
- ANGPT2 (angiopoietin 2)
- HNRNPH2 (heterogeneous nuclear ribonucleoprotein H2)
- WSB2 (WD repeat and SOCS box containing 2)
- HOXB8 (homeobox B8)
- SPEN (spen family transcriptional repressor)
- ATN1 (atrophin 1)
- GLI2 (GLI family zinc finger 2)
- ATP6V0C (ATPase H+ transporting V0 subunit c)
- VCAN (versican)
- CREB1 (cAMP responsive element binding protein 1)
- FBXO9 (F-box protein 9)
- HLA-DMA (major histocompatibility complex, class II, DM alpha)
- PKLR (pyruvate kinase L/R)
- CEP85 (centrosomal protein 85)
- NABP1 (nucleic acid binding protein 1)
- DAP (death associated protein)
- FKBP4 (FKBP prolyl isomerase 4)
- ARHGAP35 (Rho GTPase activating protein 35)
- MAPKBP1 (mitogen-activated protein kinase binding protein 1)
- EIF4E2 (eukaryotic translation initiation factor 4E family member 2)
- ASMT (acetylserotonin O-methyltransferase)
- TCP10L3 (t-complex 10 like 3 (pseudogene))
- CAPG (capping actin protein, gelsolin like)

Down-regulated or lower (35):
CAMSAP1 GADD45B GNG5 ZNF329 APRT FGFR3 CLEC4A OXCT1 ADCK2 FOXN1 BAZ1B ABHD2 NRG1 ACOX1 DDB2 AFG3L2 EIF5A ADRA1A DSG2 CLEC7A AFM DIAPH2-AS1 FOXC2 TFDP1 ESR1
AKR1A1 GPATCH3 A4GALT DGCR6L CCL18 ALPK1 GRM4 CRYZ PLEKHH3 IL27RA

Gene list: CPC005 VCAP 6H-cimaterol-10.0
